Organism: Homo sapiens
Source: Harmonizome dataset Carcinogenome Chemical Perturbation Carcinogenicity Signatures
Set type: small molecule perturbation
Association: gene-small molecule perturbation associations by differential expression of gene following small molecule perturbation
Measurement: gene expression by L1000 assay

Increased expression (11):
- WFS1 (wolframin ER transmembrane glycoprotein)
- MNAT1 (MNAT1 component of CDK activating kinase)
- EAPP (E2F associated phosphoprotein)
- ZW10 (zw10 kinetochore protein)
- FGFR4 (fibroblast growth factor receptor 4)
- TSEN2 (tRNA splicing endonuclease subunit 2)
- SYNE2 (spectrin repeat containing nuclear envelope protein 2)
- FIS1 (fission, mitochondrial 1)
- COQ8A (coenzyme Q8A)
- SESN1 (sestrin 1)
- IGHMBP2 (immunoglobulin mu DNA binding protein 2)

Decreased expression (15):
GDF15, KRT14, DHRS7, DNAJA3, BAG3, CHMP4B, ETFB, ANXA2, CD58, DSG2, PUF60, LDHD, MT2A, UBE2A, UBE3C

Gene list: CRCGN017_MCF10A.WT.HP_24H:L01
o-nitrotoluene 100.8 um perturbation at 24 h in MCF10A.WT.HP (Carcinogenome)
